# Methotrexate-0.3 mg/kg in Corn Oil-Rat-Spleen-3d

Organism: Rattus norvegicus
Source: Enrichr library DrugMatrix
Set type: genes differentially expressed in rat or human cells and tissues after a compound
Resource: https://ntp.niehs.nih.gov/drugmatrix/

Up-regulated or higher (256):
Abhd8, Acaa2, Acyp1, Adgre5, Adora3, Akap17a, Akt1, Alpk3, Ankrd13c, Anxa1, Ap2m1, Arf4, Arhgap27, Arhgef18, Arl8b, Arrb2, Asxl1, Atp2b1, Atp5f1a, Atp6ap2, Baat, Banf1, Bcap31, Bzw2, C1h9orf40,
C1qb, C1qc, C2, Capn15, Cblb, Ccl6, Ccng1, Ccnt2, Cd53, Cd74, Cdk11bl1, Cdv3l1, Cebpd, Chchd3, Chmp5, Chordc1, Chst10, Churc1, Cic, Clec4a3, Clta, Cnot10, Cops2, Cp, Cr1l,
Ctla2a, Cxxc5, Dapk1, Ddx21, Ddx6, Dennd5a, Dhx38, Diaph1, Dusp2, Dync1i2, Dyrk2, Ece1, Eef1b2, Eif3h, Eif5b-ps1, Enc1, Esd, Ewsr1, F5, Faap24, Fabp4, Fam193b, Fcmr, Fcnb, Fgl2,
Fth1, Ghdc, Glb1, Gldc, Glod5, Glul, Gmfg, Gpnmb, Gpr21, Gpx3, Gspt1, Gsta2, Gsta3, HIAT1, Hmga2, Hnrnpk, Hnrnpm, Hrg, Hspa5, Hspa8, Hspe1, Htra1, Ibsp, Ifngr1, Il1b,
Impact, Inhbe, Ip6k1, Ipo7, Irf2bpl, Irf7, Ivns1abp, Jchain, Jmjd1c, Kank1, Kcna2, Kmt2c, Laptm5, Lcp2, Ldhal1, Lgals3, LOC100910973, LOC120101643, LOC690109, Lrg1, Lsm5, Ltap1, Ltbp4, Lyl1, Lyz2,
Mag, Map2k1, Marcks, Med1, Mfge8, Mgat3, Mgp, Mier1, Mmp2, Mrfap1, Msl1, Mtmr10, Mxd4, Mycbp2, Nap1l1, Ncoa1, Ndufb8, Nek9, Nfe2l2, Nlgn2, Notch2, Npc2, Nptxr, Npy, Pabir1,
Papss1, Pcbp1, Pcmtd2, Pecr, Pik3cd, Pklr, Pld2, Pnpla2, Pon2, Popdc2, Ppp1cb, Ppp2cb, Ppp3r1, Ppp4r3a, Prpf38b, Prpf39, Prph, Prr13, Ptcd3, Ptpn11, Ptpn6, Ptprc, Ptprj, Pts, Qki,
Rab5if, Rai14, Ran, Ranbp9, Rbbp7, Rbis, Rbm25, Rbm39, Rere, Rilpl2, Rnase4, Rnaset2, Rnpc3, Rpl23, Rpl32, Rpl6, Rps20, Rps3a, Rps5, Rps6, Rps7-ps20, Rps8, Rreb1, Rrp7a, Rsrc2,
RT1-DMb, Runx1, Rybp, S100a9, Scn4a, Sdcbp, Secisbp2l, Serbp1, Shisa5, Slc35c1, Slc40a1, Slco2b1, Smap2, Snrpel1, Snx5, Son, Xdh, Sptbn1, Stard7, Stk10, Stt3b, Sult1a1, Sypl1, Tacr1, Tardbp,
Tcf4, Tcf7, Tcp11l2, Tgoln2, Tm9sf2, Tmod3, Tns1, Trappc13, Trim5, Trpm7, Tsc22d4, Txn1, Txnip, Uba2, Ubl3, Uhrf2, Uqcrh, Vcam1, Vdac3, Vegfa, Vmp1, Vps51, Vsir, Wbp1l, Zc3h15-ps3,
Zdhhc20, Zfp110, Zfp219, Zfp36l1, Zfp36l2, Zfx

Down-regulated or lower (344):
Abcb10 Abtb1 Acta2 Actl6a Akr1a1 Akr1b1 Akt2 Alad Alas2 Aldh16a1 Alox15 Anapc11 Anp32e Apeh Apoe Arf5 Arl4a Atg101 Atosb Atp1b3 Atp5f1d Atp5mc1 Atp5mc2 Atp5mc3 Atp5pb
Atp5po Atp6v1c1 Bach1 Bcas2 Bckdk Bcl2l13 Bin1 Bloc1s2 Bnip3l Bola3 Bpgm Bsg Btf3 C18h18orf32 C1qbp Ca2 Calm2 Calm3 Canx Cavin3 Ccna2 Cd36 Cd48 Cd63 Cdc25b
Cdc42 Cdc45 Cdca8 Cdk1 Cdkn2c Cdr2 Ciapin1 Ckap5 Clns1a Cmpk2 Cnot8 Cnot9 Cnppd1 Cnpy3 Copb2 Cope Cops9 Copz1 Coro1b Cotl1 Cox14 Cox5a Cox7a2l Creg1 Csrp1
Ctbp1 Cuta Cxcl10 Cxcl12 Cxcl9 Cxhxorf38 Cyb561a3 Cyb5a Cycs Dctpp1 Dek Dennd4b Dhrs1 Dhrs11 Dlgap5 Dnase1l3 Dnpep Dohh Dusp7 Eef1e1 Eif2s1 Eif3g Eif4e2 Eif5 Eln
Emb Erp29 Exosc4 Fam111a Fam117a Fbxo7 Fcgr3a Fech Flna Fn3k Furin Gadd45a Gadd45gip1 Gars1 Gata1 Gclm Gda Gins1 Git2 Grpel1 Gtf2b Gtpbp2 Gypc H1f0 Haus4
Hbs1l Hck Hemgn Hikeshi Hipk1 Hk1 Hmbs Hmgb2 Hmgn3 Hmox1 Hnrnpa1 Hprt1 Idh3g Incenp Irf1 Irf5 Isca1 Itm2c Kansl1l Kansl2 Kat2b Kat5 Katnbl1 Kcnn4 Kel
Kgd4 Khk Kifc1 Pnp Kmt5a Lage3 Lamtor1 Lbr Ldha Lgals3bp Lig1 LOC100912041 LOC366772 LOC641523 Lrba Lrp1 Lsm12 Ly86 Maf1 Marcksl1 Mbd3 Mbtps1 Mcm4 Mdc1 Mgat1
Minpp1 Mki67 Mkrn1 Mmp14 Mob2 Mpp1 Mpst Mrpl14 Mrpl17 Mrpl53 Mrps24 Mrps5 Msl2 Mybl2 Myo1g Nap1l4 Ncaph2 Ndufaf8 Ndufb11 Ndufs7 Nedd4l Nedd8 Npm1 Nubp1 Nudt21
Nup210 Nxt1 P4hb Pcna Pcolce Pdia4 Pfdn1 Pgam1 Pgap6 Pgls Phospho1 Pilrb2l2 Plac8 Pmvk Pola2 Pole4 Polr1h Polr2g Ppp1ca Ppp1cc Ppp3ca Prc1 Prdx1 Prdx2 Prdx4
Prf1 Prkag1 Prps1 Prpsap2 Psma1 Psma6 Psmb10 Psmb3 Psmb7 Psmb9 Psmc2 Psmc5 Psmd11 Psmd13 Psmd3 Psmd6 Psme1 Psme2 Psmg1 Pttg1ip Rab11b Rack1 Ramp2 Rarres2 Rexo2
Rfc3 RGD1561181 RGD1563521 RGD1564906 RGD1565157 Rgs19 Rhoc Rhog Rnf10 Rnf114 Rnf5 Rnh1 Rpl10 Rpl10a Rpl12 Rpl39 Rps10 Rps15 Rps19 Rraga Rrm1 Rsad2 RT1-Da S100a4 Sae1
Sar1b Sdf2l1 Selenow Septin1 Serf2 Serp1 Skap2 Slc16a1 Slc25a3 Slc48a1 Slc7a7 Slpi Smim14 Smox Snrpa Snx3 Sod1 Sp140 Sparc Srd5a3 Srsf5 Ssna1 Ssr2 Stmp1 Stradb
Sub1 Supt16h Taldo1 Tbca Tcp1 Tfrc Timm23 Tle5 Tmcc2 Tmem14c Tmem176a Tmem223 Tmem256 Tmem50a Tmem97 Tpt1 Trak2 Trir Tspan3 Tspan8 Tuba1b Tubb4b Tubb5 Tyms Ube2b
Ube2r2 Ubqln1 Ucp2 Unc119 Uqcc2 Urah Urod Uso1 Usp18 Usp38 Usp5 Vps29 Wbp2 Wdr45 Xpo7 Ybx3 Ypel3 Ypel4 Zmat2
